Organism: Rattus norvegicus
Source: Enrichr library TG GATES 2020
Set type: genes differentially expressed in rat or human cells and tissues after a compound
Resource: https://toxico.nibiohn.go.jp/english/

Genes (431):
Abcc8, Ablim3, Abraxas1, Acer2, Ackr4, Acsm3, Acsm5, Adam15, Adamts5, Adgrv1, Adora2b, Adss1, Adtrp, Akap12, Akr1c1, Akr1c3, Akr1c8, Akr7a3, Aldh1b1, Alg2, Alox15, Ankh, Apln, Apmap, Apoa4,
Apol7a, Arhgap10, Arl6ip1, Arpp19, Asah1, Asap2, Asns, Atg16l2, Atosa, Atp2b2, Atp8a1, Atp8b4, Bbox1, Bcl6b, Bkgd, Blk, Bmf, C1qtnf1, C2cd2, C2cd2l, C2h4orf46, Ca3, Cars2, Cav2, Ccl21,
Ccnd1, Cct6a, Cd163, Cd37, Cd63, Cdca2, Cdkn1a, Cela1, Ces1d, Chi3l1, Cldn14, Cmya5, Col1a1, Coq10a, Cpt1a, Crem, Crot, Cry1, Cryz, Csad, Csf1, Csf1r, Csf3r, Csrp1, Cstpp1,
Ctdspl, Ctla2a, Cxcl1, Cxcl10, Cxcl12, Cxcl13, Cxcl9, Cyp1a1, Cyp1a2, Cyp26a1, Cyp2d4, Cyp2e1, Cyp2t1, Cyp3a9, Cyp4f17, Cyp51, Dab1, Dact1, Dcn, Ddc, Defa5, Dmac2l, Dnase2, Dtx4, Dusp1,
Efemp2, Efna1, Efna5, Egr1, Lbp, Elapor1, Elovl5, Emilin2, Eml4, Erg28, Erp44, Espl1, Esr1, Ethe1, Exoc3l1, Fbln5, Fgf21, Fgl1, Fkbp11, Fkbp4, Fndc4, Foxa3, Foxm1, Frmd4b, Frzb,
G0s2, Gadd45b, Gadd45g, Gas5, Gas6, Gcnt2, Gipc1, Glipr1, Gls2, Gnat1, Gnptab, Golt1a, Gpam, Gpcpd1, Gpm6a, Gpm6b, Gpr146, Gpr68, Gpt, Grpel2, Grtp1, Gstm3, Gstm7, Gstt3, Gucy1b2,
Gucy2c, Gulo, Hamp, Hao2, Hid1, Hmgcr, Hmgcs1, Hmox1, Hs3st6, Hsd11b2, Hsd17b7, Hsd3b7, Hspa4l, Hsph1, Idi1, Igf2bp3, Igfals, Igfbp1, Igfbp2, IGHM, Igsf6, Igtp, Il11ra1, Il1rn, Il6st,
Il7, Il7r, Ildr2, Inhba, Inhbe, Inmt, Insig2, Ipo11, IQSCHFP, Irak3, Isg20, Isyna1, Itpk1, Ivd, Izumo4, Jade1, Jak3, Jam2, Jun, Junb, Kcnj15, Kcnk10, Kif22, KIS2, Kitlg,
Klhl24, Kng2, Kynu, Lamc2, Lcn2, Ldhd, Leo1, Lepr, Lgals3, Lims2, Lipe, LOC100911030, LOC100911033, LOC102550824, LOC134484068, LOC501038, Lox, Lrp3, Mab21l3, Macrod1, Mcf2l, Mcpt1, Me1, Me3, Mgll,
Mgst3, Mif, Mmp24, Mmp8, Msln, Msmo1, Msra, Mt2, Mtmr11, Mtmr7, Mturn, Mup4l1, MUP8, Myc, Myo18a, Myo7b, Nab2, Nagk, Nectin2, Nectin3, Nfe2, Nim1k, Notch2, Np4, Npdc1,
Nr1d1, Nr1d2, Nrbp2, Nrep, Nupr1, Obp3, Olr59, Orm1, Ormdl3, Pabpc4, Palm2akap2, Papss2, Paqr9, Pcdh17, Pcolce, Pcsk6, Pcsk9, Pex11a, Pex19, Pf4, Pgk1, Pglyrp1, Phf19, Phgdh, Phlda3,
Phldb2, Phtf2, Pik3c2g, Pla1a, Pla2g15, Pla2g2a, Plec, Plekhb1, Plin2, Plscr1, Pltp, Plxnb1, Pm20d2, Pmp22, Pnkd, Pola2, Pou6f1, Ppia, Ppp1r3b, Prcp, Prelid2, Prkci, Prss32, PRSS43, Prxl2b,
Psmc6, Ptprd, Ptprf, Qpct, Qsox1, R3hdm2, Rab30, Racgap1, Rapgef4, Ratnp-3b, Rbfa, Rbl1, Rbm15, Rcan1, Rcan2, Reep1, Rgs16, Rgs3, Rgs5, Rhob, Rmdn2, Rnd2, Rnpepl1, Rora, Rps6ka5,
Rtn4rl2, S100a8, S100a9, Sack1d, Scap, Scly, Scn1b, Sell, Sema4a, Sema6a, Serpina7, Serpine2, Sh3bgr, Shisa3, Sik2, Siral2, Sirpa, Sirt3, Skil, Slc13a3, Slc13a4, Slc13a5, Slc16a13, Slc16a6, Slc25a10,
Slc25a15, Slc25a21, Slc25a25, Slc27a5, Slc34a2, Slc39a10, Slc39a4, Slc44a1, Slc45a3, Slc46a1, Slc4a1, Slc4a4, Slc6a6, Slc7a7, Slco1a6, Smim29, Smtnl2, Sorl1, Spc24, Spc25, Spink1, Spon2, Spsb4, Sqle, Srd5a1,
Ssb, St6galnac2, St8sia1, Stac3, Stap2, Steap3, Steap4, Syne2, Tbc1d10a, Tbc1d16, Tbx3, Tfdp2, Tgfb3, Tgm1, Timp1, Tle3, Tm7sf2, Tmed3, Tmem144, Tmem176a, Tmem33, Tmem79, Tmt1b, Tnfaip2, Tnfrsf9,
Tob2, Tom1l2, Tpm3, Tppp, Trpm4, Tsc22d1, Tsku, Tspan33, Tspo, Tspyl4, Ttll7, Tubb2a, Tubb4a, Txnrd3, Ube2k, Ugt2b34l1, Vegfb, Vnn1, Vps13c, Vps37b, Vwf, Wdr70, Wfdc21, Xpnpep2, Zbtb7a,
Zdhhc23, Zfp354a, Zfp36l2, Zfp385a, Zfp846, Zscan5b

Set: 7d SUL
